Organism: Homo sapiens
Source: Enrichr library L1000 Kinase and GPCR Perturbations
Set type: genes differentially expressed after knockdown, knockout, mutation or overexpression of the named gene
Resource: https://clue.io/

Up-regulated or higher (300):
SPIN2A MAU2 ZNF816 SLC6A9 GPRC5D HECW1 HOXA3 FGF16 GNAT2 WSCD2 RGSL1 SLC14A2 KCNB2 KATNIP AP3B2 LLPH GRM6 GPR75 GRIN2B IL2RG LHX3 THPO TEX13B RPS6KA6 RAI1
GJB3 MC2R NEU3 CYP2A7P1 SORCS3 PSMB2 IFNA7 IQSEC3 GUCY2D WRNIP1 OR10H3 ZNF460 C2CD2L AVPR1A BTN2A3P LZTS1 SLC22A13 MIER2 BOK SLC26A1 RNF185 MYL4 ST8SIA3 FGF12 NPFF
RHO TLL2 LPCAT3 RIMS2 PRO2964 EPS15L1 GNAT1 SLC49A3 NRL ZNF224 OTOF LGI2 LINC01558 GABRG3 CACNA1E ERC2-IT1 ATXN8OS SLC25A30 MR1 MTNR1A ATF7 OR7C1 ST20 KRT37 PCDHGA1
EPM2A OXCT1 ABCC9 MSI1 GPR161 KRT19P2 SRF CCDC82 ZC3H7B DRD2 MYBBP1A EDA NCR2 EFNB1 RBPJL BRS3 PCDHB1 HRH2 ERBB3 LOC100130741 GPR21 NEUROD2 FAM90A1 ARHGEF15 NEU2
GAST TNR SUPT7L PKNOX2 G6PC2 H2AC15 TRPM1 SIK2 ETV3 TBX1 DTX3 HTR4 ZSCAN32 NHERF4 EMX1 ART1 RAP2B DNAJA4 AVPR2 DISC1 NENF MGAT3 IL25 PRAMEF10 ARHGAP1
FN3K OPN1SW MAPK11 GRIN2A RUNDC3A MPPED1 HAPLN2 USP22 HHLA1 SEMA6A LRTM1 CTAGE11P THRA CTAG2 ASMTL-AS1 ZNF3 CFAP74 AVPR1B KCNJ9 CAMK2A ULK4 ZNF701 INHBC KCNJ5 ERN1
PKNOX1 IFNA21 DIAPH2-AS1 RAB6B PHAF1 VWA7 NOVA2 RAB7A CDK5R1 DDR1-DT RUNX1 STAP2 NIPAL3 CACNA1F ALX4 CTNNA3 CELF3 CACNA1C LCOR HTR1E CHAT ITSN1 DKFZP434C153 SIGLEC6 KHDRBS2
RRN3P1 ZNF154 ADAM30 SCN3B KDM6B KIAA1614 HOXB8 MYCNOS BTNL2 CHRM5 MAGEC3 EFR3B OR7C2 GLP1R HUS1 SIGLEC8 LINC01565 N4BP1 NPY2R IL5RA SLC7A4 ZFR2 SGCD UNC13A ASPHD1
ZNF79 RRH KLF17P1 HYDIN CABP5 MC1R IQGAP1 TBX2 KLF8 CCDC33 CACNG2 F11R TXNIP OR7E19P STXBP5L PRDM10 NHLH1 PDE4C FOXE3 BPY2 KIR2DL4 CCKAR PTPN1 OR2B2 KDM8
MRS2 CD2BP2 TRIM10 CACNA1H ADAMTS12 SSTR4 PFKFB2 OR1F2P IVD PSG11 SPTB ZFHX2 TRHR DLGAP2 CIITA FRMD4B BTRC EFNA5 PLA2G2F LOC100093698 SCAMP5 SCAND2P CASP10 CHRNA4 IL36R
CHD2 MGAT4C DIO2 ACTL6B TUB RREB1 CACNA2D1 IGSF9B CHRM2 TNIP3 BAZ2A IL9R LOC100130331 TMEM94 NEUROD4 LOC100130354 TTC22 CRYGA SLC19A4P P2RY4 PRMT8 DNAH17 HOXA6 ERICH1 TF
ADAM11 ZZEF1 NR5A1 SYT12 HNRNPK UBE3A ZBTB40 YY2 OR2H1 HRH4 POM121L2 E2F4 PCDHA10 KLHL35 ZNF614 ST7L GABRA4 OR7A10 MAPK8IP2 MYT1 SSTR3 NEUROD6 FETUB PAX3 MASP1

Down-regulated or lower (300):
ABCB11 ABCB8 ADCY10 AKR1B1 AKTIP AMACR ANXA7 ASIC3 ASIC4 ASXL1 ATP11A ATP5ME ATP6AP1 ATP6V0A2 ATXN2L ATXN3 AURKA B3GNT1 BIRC5 BLVRA BRCA2 BRD8 BTBD7 BTC BUB1
CADM4 CAMKMT CAPN10 CCDC106 CCDC144A CCDC22 CCDC28B CCDC70 CCDC85B CCHCR1 CCIN CCNB2 CDC25B CDC25C CDK1 CDT1 CENPA CENPI CENPM CENPN CENPS CEP250 CEP43 CHAF1B CHERP
CHIA CINP CKAP5 CLTA CNIH1 COTL1 CRYGC CUTC DIMT1 DKKL1 DMC1 DNPEP DONSON DPY19L1P1 DPYSL2 DSCC1 DSN1 E2F1 ECH1 EEF1A2 EEF1G EFCAB11 EIF3F EIF4E2 EMC9
EPB41L5 ETV2 EXOC6B EXOSC9 FAABTP FANCA FBXW10B FIRRM FLJ21369 FLOT2 FOXD2 FOXJ3 FZR1 G6PD GALK1 GAPDH GCFC2 GID4 GLUD2 GMCL1 GMPPB GPR135 GTF2A2 GTSE1 GUCA1B
H2BC11 HAUS4 HAUS5 HDAC6 HJURP HLCS HMMR HNRNPDL HNRNPF IARS2 ID2B IGH IGHV5-78 INVS KATNA1 KDM4D KIF11 KIF15 KIF22 KIF24 KIF2C KLHL22 KRT33A KRT81 KYAT1
LARS2 LDHAL6B LGALSL LGSN LINC00837 LOC100127886 LOC100129250 LOC399904 LOC400084 LOC441601 LRRC75B MAML3 MAP2K5 MCM10 MIA2 MKI67 MKRN2 MNX1 MRE11 MRPS12 MRPS16 MTMR14 MXD3 MYH15 MYH7B
NAGA NCAPG NCAPG2 NCAPH NCAPH2 NDC1 NDUFA2 NEIL3 NEK2 NIN NME1 NMT2 NR2C2 NR3C1 NRDE2 NSL1 NUP160 NUP188 NUP98 ODF2 OGG1 OR3A2 OTUD7B PAK4 PAXIP1
PDS5A PEPD PEX1 PFKFB3 PGAP6 PHGDH PIGO PIGV PIWIL1 PKD2L2 PKMYT1 PKN1 PLK4 POFUT1 POLR2D POLR2I POLR2L POU3F4 PPARA PPIA PPIB PREX2 PRKAA2 PRKN PRKY
PRM2 PROCR PRORP PSME1 PTPRA PUF60 RAD51 RAE1 RALGAPA1 RAN RASGRP2 RBMS2 RGS12 RHBG RMND5B RNF126 RNF31 RNH1 RPL13 RPL14 RPL21 RPL27 RPL39 RPL7A RPLP0
RPLP1 RPS15 RPS15A RPS19 RPS23 RPS27 RPS3A RPS4X RPS7 RPSA RRP8 RSU1 RUVBL2 SAP130 SCN5A SCTR SDHB SEC23B SEC61A2 SEPHS1 SLC25A23 SMPD1 SNRNP200 SOX30 SPACA1
SPAG5 SPO11 SRSF7 STAMBP STK3 STOML2 STUB1 SUV39H2 TADA2A TADA3 TAF7L TBL1Y TBL2 TBP TCF3 TEX12 TFB1M THAP9 TIMELESS TIMM10B TIMM9 TMCO6 TMED1 TMEM121 TOLLIP
TOP3A TPI1 TRAIP TREX1 TRMT44 TSSC4 TTK TTLL3 TXNRD3 UBE2C UGGT1 ULBP1 UPF2 WDR25 WDR43 WDR62 WDR76 WTAP WWOX XYLB ZIC4 ZNF143 ZNF234 ZNF467 ZNF81

Gene list: NR3C1 knockdown 96h A549
